Organism: Homo sapiens
Source: KEA3, L1000FWD kinase drug targets library
Content: genes that change under drugs that target the kinase (L1000)

Genes (450):
IPO13, LEPR, SCEL, CORO1A, NEU1, IGF1R, NMU, ABCA2, TMEM100, SFN, TNFAIP3, PGC, PIR, ALDH1A2, TLE1, GPI, SORBS1, ZNF91, CTSZ, H2AC6, ZCCHC14, GPX3, LAMC1, KCNJ16, BCL6,
ASNS, SLC75A1, GP2, LPL, TBL1X, CCN2, SLA, PHACTR4, VEGFC, RALGDS, DPP4, FNBP1, IL1R2, STX3, GYG2, PCK2, FBXL12, SERINC5, SLC26A2, DDB2, SULF1, PCNA, APOBEC3G, MET, PNMA2,
HPGD, ZBTB16, PLCB4, MXRA5, DEGS1, DGKA, KLK10, CCND3, IRS1, CAV1, MAX, TGFB1I1, JCHAIN, KRT6A, HSPA1A, CDC42EP3, KRT17, CAP2, COQ8A, NQO1, FAS, HNRNPAB, HS3ST3A1, OXCT1, MMD,
RFNG, AP1S2, CA2, CTNNBL1, BTG3, EIF3I, YWHAB, SPRR1B, RPS2, HOXB7, AKR1C1, FHL2, GALNT6, ECI2, CYB5A, KCTD12, PNP, ADAMDEC1, GEM, SUV39H1, TCF4, SLC39A8, ALB, APOD, UBE3C,
STK38, TNFAIP6, S100A7, PLLP, MYBL2, TPD52, RTN2, LAMB1, DYRK2, THBS1, OBSL1, CCL5, S100P, BRINP1, CARMIL1, CFH, CEACAM5, CPS1, HOOK2, LPAR1, BBOX1, MATN2, H3-3B, IL7R, UCHL1,
HSPD1, ARIH1, OAT, PTPRN2, SMAD3, IGFBP1, DHRS11, MAOA, CRP, CNDP2, ANP32A, HEXB, DOCK4, HSPA6, DNAAF1, NME1, SERPINB1, LBR, RFC2, FCGR2B, OXTR, EPB41L4B, IL6ST, SPON1, RUNX1,
AP3D1, CCT2, SRRM2, SPINK1, PAX5, IGL, FEZ1, KRT5, MAPT, KLK5, DNAJB1, SFRP1, IGFBP6, RAMP1, NCKAP1L, CCN1, RPL37A, MAP1A, CD36, ALDOB, FST, CADM1, KIAA0753, PPFIBP1, CRABP1,
HOXC10, HCLS1, RASSF2, MYL12A, FCER1A, ECM1, FUS, RNF144A, BHLHE40, ACKR3, CSRP1, KRT16, STAT1, CXCL5, CITED2, NTRK2, S100A11, ACTA2, FAM162A, RPS5, GUK1, FOSL1, SLC2A3, NAV3, POLD4,
MMP11, RAD51C, FLRT2, IL17RB, DEPTOR, ENO2, RPS6KA2, ERBB2, GSTA1, ZDHHC11, MFAP2, FUT8, KRT14, DCN, KNG1, LPIN2, SLC27A3, CLEC3B, NPEPPS, MYL12B, DUSP22, G6PD, SORL1, PRSS23, FAM114A1,
RGS10, TPI1, GCLC, GUCY1B1, ORM1, CES2, DLC1, MYO6, COL6A3, FAM30A, RAB29, KCNE4, MT1E, SLC25A46, ALDOA, HNRNPD, NDP, LUC7L3, ADH5, CCNE1, PEG10, ENTREP1, ASMTL, TSPYL5, NEBL,
ACTN1, HSPH1, CALR, ATP6V0B, EVI2A, MYCBP, SDHC, S100A1, SRGN, BNC2, EFEMP1, CBFB, GADD45B, TGM2, PFN2, RAB31, CEACAM6, CXCL10, FEN1, CDK18, ZMAT3, KLK11, PLAGL1, SERPINE1, ECM2,
RPL39L, DUOX2, NARF, CFLAR, SLC5A6, UGDH, VGLL4, WSB1, APOC2, CHAC1, DBI, DKK1, AHCY, FYN, AKR1B1, MACF1, ETNPPL, IFI30, P4HB, ARL4C, CXCL11, MAOB, PDE8B, SRSF7, NR1H2,
SERPINB6, RRAS, LSM6, S100A8, RSL1D1, EMP1, CD55, DUSP3, TAX1BP1, AK4, PLOD2, STC2, ARHGEF3, SLIT2, SH3BGR, RAB3GAP1, MAGEA3, TOB1, EXT1, CCDC85B, AKR1C2, ANKRD27, DKK3, SRC, CTSK,
SCML1, SOX9, SOX4, OLFM4, STAP2, ENO1, ANKRD10, PDLIM5, PGAM1, FGR, RARRES1, CBR3, SIX2, PSAT1, GIMAP6, CCDC86, SERPINB9, MICAL2, MN1, MEF2C, DSC2, PHLDA2, ANK3, SNX10, EHD2,
RPS6KA5, NTS, BIN1, FGF13, BIRC3, CD24, MCL1, IGF2R, GATM, CCNE2, WIPF2, PTPRO, CKS2, DDX10, PLEKHB1, ERLIN2, ETV1, LAMP3, IGFBP7, BEX4, MLLT11, RBM39, CHIC2, KDM3A, NME4,
CCNA2, AGT, KRT23, TPM1, NET1, IFI6, DMBT1, SLC1A1, MAFB, RASIP1, OPHN1, DPYSL3, TOMM34, HIRA, FBP1, SPA17, MTDH, AXL, ASS1, BNIP3, PLEKHJ1, DDX39A, KRT6B, BAX, CIB1,
LSM7, DDAH1, ARHGDIB, LGALS4, TGIF1, HK2, FMOD, TSPAN8, TRIB2, ITGBL1, BIRC2, F2RL1, STAT3, NGRN, COXFA4L2, AMD1, RABGAP1L, CXADR, GREB1, ISG15, NDC80, TFPI, IGKV1-5, FEZ2, RFTN1,
MAN1C1, EIF3B, GRWD1, GPX2, HMOX1, DAPK1, FAM107A, PLAC8, MFHAS1, YWHAE, AMIGO2, SLC7A11, PMAIP1, GUCY1A1, SYT1, YBX3, AKR1B10, BEX1, GALC, HDAC9, PLSCR3, RNASE2, SVIL, IL13RA2, DDIT4

Set: CDK1.GSK3A.GSK3B.MAPK1 LJP002 HS578T 24H:BRD-K16189898-001-07-8:10
